Organism: Homo sapiens
Source: CM4AI KOLF21J CRISPRi Gene Perturbation Atlas, Harmonizome

Up-regulated genes (197):
AADACL4 AEBP2 AKAP8L AMHR2 APLNR APOBEC3A AQP8 ARMH1 ARMH2 ARR3 ART1 ASB11 ASB15 ATE1 ATG9A ATP6AP2 BLM BTBD19 BTG4 C16orf89 C17orf67 C9orf50 CABP7 CCDC181 CCDC198
CCDC83 CCNO CD19 CD69 CDH9 CEBPE CEP135 CES4A CIMIP2C CIROP CLEC16A CNGA1 CNGB1 CPA3 CSNK1A1 CT55 CTNNAL1 CYBB CYP26C1 CYP2A6 CYP4F22 DAB2 DDX53 DEFB134 DPEP2
DRC7 DYNAP DZIP1L EGFL6 ELOVL3 ERICH4 ERVFRD-1 EXO5 FAM135B FAM9C FATE1 FGFBP2 FGFR4 FOXD1 GFI1B GIMAP7 GLYCTK GOLGA7B GOLGA8N GPHB5 GUCA1C H1-5 H3-5 HBA2 HHIPL2
HHLA2 HOXB2 HRG HS3ST6 HTD2 IFNE IL1B IL7R INHBC ISL1 ITGAX IZUMO4 KCNA6 KNG1 LEMD2 LGSN LILRB5 LOC124903372 LPAR6 LRG1 LRRN4CL LTB LYZL6 MAFK MAG
MB MBD3L3 MEIG1 MEIOSIN MGAT4D MINK1 MKRN2OS MOV10L1 MR1 MSTN MUC5AC MYLK2 NCOA3 NECTIN3 NHERF4 NLRP5 NPC1L1 NR5A1 NSUN3 OC90 OOSP1 OR2D2 OR4D2 OR51S1 OR52P1
OR5BS1 ORAI2 PADI6 PANX3 PCDH8 PF4V1 PLA2G4C PLB1 PLEKHG6 PLOD2 POLQ PRAF2 PRG4 PRKACG PRKD3 PRL PROX1 PRR23A PRSS33 PSMA3 PTGDR2 PTGFR PTK6 RAB40AL RASSF10
RGS13 RNASE6 RNF146 SFT2D2 SHB SIX2 SKIDA1 SLC40A1 SLC46A2 SLC6A1 SMIM45 SPAST SPNS3 SSTR1 STING1 SUSD4 SYT17 TAF9B TAS2R13 TCEANC TCTA TEX35 TMA7B TMEM184A TMEM41A
TMIGD1 TMPRSS11F TNFSF15 TPBGL TRH TRPA1 TSSK4 UGT2A1 UGT2B15 VIP VSX2 WDR48 WNK1 WNT6 XPNPEP2 YPEL4 ZFP92 ZMAT4 ZNF547 ZNF726 ZNF829 ZSCAN4

Silenced gene: BMAL2
